Organism: Homo sapiens
Source: Harmonizome dataset Tahoe Therapeutics Tahoe 100M Perturbation Atlas
Set type: drug perturbation
Association: gene-drug perturbation associations by differential expression of gene following drug perturbation
Measurement: gene expression by RNA-seq

Increased expression (100):
VCL, KCNMA1, FBL, SAMD4B, ZCCHC7, INTS6, HERC4, ZSWIM6, PABPC1, ZFAND3, DSCAM, SEPTIN9, ACTG1, NUP98, PCBP2, HSPA9, AHNAK, ATXN1, ANKRD11, DST, SUPT5H, FNDC3B, EIF4G3, EEF1A1, APLP2,
MYO1E, HUWE1, EIF4G2, HSP90AB1, PTK2, JMJD1C, IGF2BP3, TRIP12, SFTPA2, PPP6R3, NPM1, KDM2A, SLC7A11, MACF1, SETD5, MYH9, AKAP13, ARIH1, HIVEP2, TRIO, PLEKHG2, CTBP2, AGO3, SMG1, HNRNPA1,
VMP1, SIK3, ATF6, ASAP2, PICALM, UBAP2, P4HB, PDLIM5, HDAC9, BMP6, MSRB3, USP34, MCL1, OGA, TPM3, MTHFD1L, ASPH, ERBIN, ABTB2, CAPZB, RSU1, LOC102724023, MSN, TAOK1, CDK13,
PITPNC1, TIAM2, LPP, YARS1, ZNF644, RAD51B, ANO6, IMMP2L, CTNNA1, SETX, ACAP2, IGF2BP2, RABGEF1, N4BP2L2, TNS3, CNOT1, GOLGB1, EIF4G1, ARHGAP32, LRCH3, TAF15, ZNF638, AGAP1, AKT2, BRD2

Decreased expression (100):
VIM, RPS16, SCD, CD44, PTMA, TMSB10, GAPDH, RPLP2, RPS24, TM4SF1, ERRFI1, TPT1, ARL6IP1, ACTN4, ANXA2, MT2A, NAP1L1, RPL35A, RPLP1, SEMA4B, RPL37A, CTSD, RTN4, AFAP1, RPS27A,
S100A6, RPL36A, TMEM123, RPS12, RPS3, CAVIN1, CALM2, RPS25, TXNRD1, RPL12, RPL28, RPL38, NUCKS1, RPL11, PTPRF, TOP2A, TUBB, SPATS2L, HSPA5, AP2B1, ZMYND8, ITGA2, HSP90B1, BRWD3, RPS29,
RPS8, RPLP0, VDAC1, IRF2BP2, S100A10, PGK1, RPL26, MKI67, RPS6, MYL12A, NME2, GNAS, RPL27A, RAP1B, ERGIC1, ATP1B1, RPL30, KHDRBS1, KLF6, NT5E, RPS13, RPL34, YBX1, HLA-B, RPS19,
TAF1D, PPARG, RPL7A, SLC25A5, ODF2L, WSB1, KNOP1, RPS27, RPS21, CD59, ANKRD28, LGALS1, IER3, ANLN, H1-0, HSPG2, NPR2, NIPSNAP2, ANGPTL4, RPL36, CRYBG1, SLC38A2, COXFA4L3, CAV1, LMNA

Gene set: Tubulin inhibitor 6_PANC-1
Tubulin inhibitor 6 perturbation in PANC-1 cell line (Tahoe Therapeutics)
